Set: PLK2 knockdown 96h HCC515
Species: Homo sapiens
Database: Enrichr library L1000 Kinase and GPCR Perturbations
Set type: genes differentially expressed after knockdown, knockout, mutation or overexpression of the named gene
Resource: https://clue.io/

Up-regulated or higher (300):
CSF1, PDK2, TRAV8-3, FHL5, KCNK10, GATA3, DRG2, FAM222B, CPLANE2, FANCC, MVK, EPN1, PP14571, CHD1L, SLC35C1, LOC100287483, TM4SF5, BCL7C, FUS, ZNF440, TOP3A, RPLP1, RPS18, PPY2P, FGF21,
CTNS, POMC, TAF6L, PIAS4, TMEM186, FLJ21369, NRDE2, SORBS3, SHPK, OR3A3, PTPN21, E2F1, HOXD9, GGPS1, H2BC15, GRIK5, SLC7A6, RIBC2, WRAP53, NPHS1, HCG4, TOX4, CRABP2, CRYBA1, TAOK2,
SYDE1, HIC1, DENND5B, FANCG, RPL32, BTNL3, S1PR2, CDK17, GRTP1, GIN1, PIK3C2G, KNOP1, GIMAP5, BAIAP2, NCAPH2, LOC100287590, PAFAH1B1, MOCS3, GABRR2, CTDSPL, CASP3, KPLCE, PBRM1, GALK1, LAMC3,
DEDD, KLHL22, RBKS, TPSG1, CREBBP, CHRNB2, STAB2, MYBPC3, LFNG, PKP3, SEL1L, PAX3, FAM110D, CELF1, GCFC2, CDHR5, TBC1D30, RPS13, RAI1, ATP9B, TNXB, LINC02249, VAC14, PI4K2A, FNDC8,
NDST1, MAP3K6, RUSC2, NFKBIL1, DDX28, ANKRD55, OGFR, PPP4C, ARSF, CAPN11, LTBP4, FOXC2, PSEN2, CYP2R1, SLC25A1, RPL23A, RAB30, ZNF771, KHK, H3C8, TUBAL3, PARP1, TSHZ2, ERC1, E2F4,
ZNF205, ZNF174, SMARCAL1, NOS1, TACO1, CCDC71, CRYBG2, GJC2, CELF3, LGALS4, ZNHIT2, CCT8L2, SLC25A23, CSH2, RAX, PLCG1, TADA2A, HNF4G, SHMT1, NEU2, GJC1, EPO, ZNF500, RPL39, PADI1,
RTEL1, HDAC6, MSH6, TRMT1, PRDM16, PSORS1C1, FZD8, DNASE1L2, BRME1, SLC38A1, MGAT2, PDCD1, FOXM1, GIPR, ZNF696, ZFP30, PLEKHH3, UBE2B, C11orf16, UBE2D2, COQ7, HAP1, ASS1, GJA9, SLC15A1,
XRCC6, METTL16, NPFFR1, DIPK1A, HDAC3, MCPH1, PRRG2, PIK3C2B, IPO8, PRELP, UBC, LHB, TLE6, BRF1, AMBP, LIMD1, SEMA3F, PPFIA3, CLCN7, ORC1, SLC37A4, DUS2, NAT8B, CHP2, TREH,
RAPGEFL1, PCDHGA11, JRK, PPP2R1A, RPS15A, ME2, PRAMEF11, SHH, CACNG1, PRKDC, DDIT4, MBL1P, SLC25A28, TPT1, TES, MAP2K2, PPFIA1, DCHS1, NAALAD2, AGMAT, GH2, VENTX, TEDAR, CD209, KPNA1,
RPL37, LAMP1, PLXNA2, RPS23, RPS10, DGKE, CUL4A, CLBA1, SMG9, KPNA5, YY2, CSH1, TBX10, GAMT, CPT2, CSHL1, FKBPL, GNB1L, TMEM59L, MID2, GDPD2, GHR, VWA7, PEX16, MED25,
GPR31, LOC284244, NUDC, RFNG, PRKCD, BMX, DLK2, PPIA, ZFHX2, AGR2, RPS28, EPPK1, DDOST, TGFBR2, GPR157, MPP2, TUBGCP4, ZFYVE9, HSPA4, H3C1, ZBTB7A, KIAA0894, NDUFAB1, CRACDL, GAB1,
NLGN3, TIMELESS, RBM8A, FSHB, ALOX12B, ALPI, DNMT3L, OSGEP, HSF4, DENND2A, ARVCF, EEF1A1, ENTPD7, LILRB5, ZNF219, PLXNA1, SLC19A1, LDB3, ZNF629, TUBGCP3, RPL8, PGGT1B, TRIM15, MYO1A, HIF3A

Down-regulated or lower (300):
PYCR1, GABRB2, GPR107, DLGAP1, QTMAN, FAM66D, POLR2A, SLCO1A2, RNF6, PVT1, CTPS2, STAG3L4, RFC1, TRAK2, TTLL5, B3GAT1, GOLGA6A, NCLN, WAS, ADAM20, CNTN6, CCDC9, ASIC3, NAGLU, ERBB3,
COL4A1, IL21R, FASTKD2, IL24, BUB1, LOC100127886, POM121, SETD2, PAPOLG, CAMK4, AMELY, RAVER2, SPACA1, POLQ, CYLC1, SMC1A, SSX7, BMP8B, MC1R, MYD88, CFAP70, OPRL1, PRO2012, LOC100507424, VPS16,
DLX4, NCR1, KIR2DL2, PMCHL1, RASGRF1, GABARAPL3, ZIC4, HECW1, ARR3, OPRM1, TMEM212, ARFIP1, DDAH1, KCND3, TNKS, POU6F1, SH3GL3, ANXA2P1, NIF3L1, PLK4, CFAP74, NPY2R, HCFC1, HSD17B3, NDUFA5,
LINC00474, RBM4, LOC79015, EDRF1, CENPC, CLUL1, UBOX5, LIMS3, ZNF613, CLEC4E, TNFRSF8, LOC400084, ADCY10, ZZEF1, ZFP64, NUDT18, HEMK1, B4GALNT1, F2RL3, TEX41, TMEM209, USP20, SCN1B, RPS6, KCND1,
ZNF205-AS1, MMP24, LPO, DCAF1, CNGB3, SLC5A5, ZWINT, NAA11, PPP2R5A, FMO6P, SLC25A30, ZCWPW1, OR1F1, SMO, LOC644450, INVS, MAPK8IP3, MC5R, POM121L9P, USP19, GPR45, GRM6, RUNX2, LOC100128640, SHFL,
RORB, ALG13, ULBP1, ZBTB14, ADAM30, IGHG1, MSH4, PPIAL4A, CGGBP1, BTBD7, SLC5A4, CNTNAP3B, CHRNA6, NDUFAF5, HRH3, TADA3, BECN1, RTCA, USP22, LYRM1, OR7C1, PLEKHM1, PAFAH1B2, DGCR8, ERC2-IT1,
AHCYL1, HNMT, PCNX2, HCG4B, TRIM26, N4BP3, CBLL1, ZNF862, GNAT3, PHF2, LDHC, FAM182B, NCKIPSD, AOC2, PSD4, CDKN2D, ZNF221, CLASP2, CCR8, SPTLC3, TBR1, COPS7A, HLCS, RAP1GAP, UMPS,
CHRNB4, EXOC6B, SH3BP2, DNAH2, TESPA1, FRMD4B, PDE1C, EXTL3, ZNF41, KRT38, PCYT1B, FAM76A, ART1, XIST, LOC647070, FAM149B1, RDH8, ADAMTS20, CCDC144A, SIRPB1, C2CD2L, UCP1, SCN11A, SLC9A5, SSX3,
KNL1, DOT1L, NRF1, MRM1, POLR2J4, CHRNA10, KIR2DL1, PSRC1, NKX6-1, CEP290, LPCAT3, KCNH1, HMGCR, TRIP11, PREX2, CPAP, AP1B1, PKP4, QPCTL, CEP41, AMBN, TUBG2, ZNF671, IDH1, LCOR,
KEAP1, NCBP1, ST8SIA5, DPP3, SLITRK2, MGC2889, HCN2, GML, AVIL, CAPN2, DIAPH2-AS1, ONECUT1, RNF185, RPS6KA6, PRPF38B, FASLG, C14ORF56, OR7E24, DELEC1, RRH, ZKSCAN5, ATRX, CDH8, AAK1, SMG6,
CR1, PAX8, IFNA10, KIR2DS1, DMP1, ERICH1, GRK3, TAS2R14, GCNT4, BAZ1B, GPSM3, SSTR5, STK25, CDK13, DNM1, SMIM2, CARD9, NPPA, CPS1-IT1, RGSL1, MINDY2, B4GALT7, AKIRIN2-AS1, NAA35, ASB4,
SMR3A, NUDT7, ZBTB25, ARHGAP33, RARB, SH2B1, TAAR2, ARMCX4, TERF2IP, DOK1, MAGIX, NUP93, MAGEC2, PCDHGB6, MMP27, ASMT, CHRD, MMP20, KIR2DS5, RXFP3, IL1RAPL1, FAM114A2, NKAIN1, EZH1, AGFG1
